Gene list: VN1R5 knockdown 96h HT29
Species: Homo sapiens
Database: Enrichr library L1000 Kinase and GPCR Perturbations
Set type: genes differentially expressed after knockdown, knockout, mutation or overexpression of the named gene
Resource: https://clue.io/

Up-regulated or higher (300):
A4GNT, ABCA4, ABCC3, ABCC9, ABR, ACSBG2, ADAM3A, ADGRB2, ADGRL3, ADRB1, AK2, AKAP1, AKAP3, ALCAM, ALDH1L1, ALOX12, ALPI, ANGPTL8, ANKFY1, AOAH, APC2, ARHGDIG, ARL14, ARMC7, ASH1L,
ATG14, ATOH1, ATP12A, BET1L, BICDL1, BRF1, BTG4, C19orf73, C1orf35, C1orf50, C22orf31, C2orf72, CA8, CABIN1, CACNB4, CACNG5, CAMK2G, CAPN11, CCT3, CCT8L2, CD4, CD63, CDK10, CDKL1, CDKL5,
CDKN2A, CEACAM4, CEP131, CEP250, CHRNA2, CHRNB3, CLBA1, CLEC16A, CLEC4E, CLMN, CLUHP3, CNTFR, COL4A3, COX10, CPLANE2, CSNK1D, CTIF, CXCR5, DARS2, DHX34, DIAPH2-AS1, DLL3, DNM3, DOC2A, DSC3,
DUS4L, DVL3, ECSIT, EEF2KMT, EIF2D, EIF4E, ELOA, ERBIN, ERC1, ERCC8, FAM120A, FAM193A, FAM204A, FBXO24, FBXO4, FERRY3, FKBP15, FLJ11292, FLJ13224, FLJ21369, FNDC11, FRK, FRMD8, GALR1, GGTLC2,
GIMAP4, GJC2, GM2A, GOLGA6A, GON4L, GP6, GRIK2, GRIN2C, GTF3C5, GTPBP1, H1-5, H2AC13, H2BC14, H2BC15, H3C2, H3C7, HEMK1, HLA-DOA, HLA-DOB, HOXB9, HPCAL1, HTR6, IFNA21, IGHG1, IKBKB,
IL22, IQSEC3, ITGA2B, ITPR1, JAK2, JPT2, KANSL3, KCNA10, KCNH2, KCNQ3, KIF24, KIR3DX1, KLF17P1, KMT2D, KMT5A, KRTAP5-8, KSR1, LARP1, LOC100507164, LOC440792, LPCAT3, LTB4R, MAGEA11, MAP3K7, MAPK8IP3,
MARF1, MAST2, MBD2, MCM3AP, MECOM, MED25, MED28, MGAT5, MGC2752, MMP9, MRPL18, MRTFA, MTERF1, MTHFR, MTSS2, MXD3, MYCNOS, NACA2, NACC2, NDST1, NDUFAF4, NDUFB6, NECTIN1, NKX3-2, NOL10,
NOP14-AS1, NOP16, NPC1L1, NPY4R, NTSR2, NUDT13, OPRL1, OR3A3, OR7A17, OR7C1, OSBP, OSBPL7, P2RX2, P2RX3, PAH, PAICS, PARP16, PCNX2, PDAP1, PDE6G, PDPK1, PDPR, PF4, PFKFB4, PHEX,
PHKA1, PIDD1, PIK3C2G, PKMYT1, PLCH1, POLR3B, POPDC2, POU3F2, POU3F4, PPIP5K1, PPP1R26, PPP4C, PRKAR2B, PRKN, PRUNE1, PRY, PSAP, PTCH2, PTGDR, PTPRJ, PVT1, RAB27A, RBFA, REM1, RGR,
RGSL1, RO60, RPL13, RPL18, RPS21, RPS3, RRN3, RUVBL2, SCARB1, SEMA3D, SEMA3F, SEPHS2, SGK2, SH3GL1, SIGLEC7, SLC12A4, SLC1A3, SLC25A4, SMCHD1, SNRPD2, SNTB2, SPCS3, SSTR4, SSX5, ST3GAL4,
STRN, SULT1B1, SYTL2, TAF4, TAS2R14, TBX6, TEP1, TEX13A, TF, THSD4, TLR8, TMEM186, TMEM63A, TNFRSF9, TNP2, TOP3A, TPD52L1, TRAPPC6A, TSC2, TSSK2, TTPA, TUBB1, TUBB7P, TXLNG, TYW2,
UBE2W, ULBP1, UNC5C, USP22, UTRN, VNN1, WDR25, WSB2, WTAP, WWOX, YIF1B, YIPF6, YY1, YY2, ZNF155, ZNF224, ZNF287, ZNF446, ZNF480, ZNF667, ZNF692, ZNF701, ZNF770, ZNRD2, ZSCAN32

Down-regulated or lower (300):
AK1 P2RY1 PLSCR3 EPHA5 TBX2 RPL27 KIDINS220 TTC4 LMBR1L FAM174B COPS7B PIP4K2A MOAP1 RGL2 BMP7 TMEM41B RBM12B GRM7 GABRB3 ATP2C1 PRDX6 ZNF234 TMOD2 ZNF3 CLCN4
NSD2 UCHL3 MAPK1IP1L TTC31 ARHGAP10 FOXL1 ERCC3 REEP5 CAPZB FOLH1 CD3E FKRP PBX2 CACNA1B SAA3P CEBPB LOC100130741 DZANK1 TAF1A TTBK2 ACSM5 INTS12 ZFP37 MTCH1 RASIP1
RFPL2 DOCK3 ETV7 RIF1 ZNF253 ZNF254 TARP SLC11A2 POU2F2 VPS33A SZT2 CRYBB2P1 MUTYH SPRY4 STK4 MORF4L1 TMEM14A ZNF813 FABP2 PAFAH2 GPM6B HERC1 H1-6 NR1I2 MRPS16
COBLL1 ETNK2 H2AC6 HERC4 YES1 BMP8B LUZP2 WASHC4 AAMDC HOXA3 TADA3 RPL19 TMEM121 PAOX ABCA2 OAS1 NFATC3 SLC35D1 TBR1 PCSK7 INHBB PDE11A SPATS2 ACADVL PALMD
SPN IL5 RBM19 PCDHA3 RPL7A SMG6 TARDBP GNG12 NAALADL1 STK3 RPL23A NOP56 BMP5 RWDD2B COL6A2 CDC37L1 CCL16 CASR BEAN1 THOC1 EGOT VPS41 ABCG4 HOXC11 HNF4A
KCNA4 CIB2 NDFIP1 FBLN2 GDAP2 HDGFL3 STMN1 ATF5 BAG4 CYRIA CNGB3 RTCB CA5A CAB39 KRR1 IFNA6 LMX1B FOLH1B RPS6 PARVB GDAP1L1 PEX11A NLGN3 CNTLN GAS2
ETV5 STAP2 DIO1 TRAF3IP2 MPI MTMR12 SLURP1 RCAN3 CRYGB MBOAT7 GPR35 MCF2 EXOSC9 LCK GALNT1 CYB5B HOXB3 LRRC49 NPHP1 EIF6 LHB CCDC68 TCEAL4 TP53AIP1 FXYD7
NIPBL ACADL LOC730227 CDC14A MTHFSD ETV2 PPP3CB KPNA5 TAF11 KCNN2 ZFTA GFRA2 STAM2 SLC7A10 PCDHB11 GMEB1 MYD88 MADD SNU13 MATN4 RPS15 PTPN9 EVX1 MGAT4C POLR2J
PWAR5 TRMT44 CDK5RAP2 AKIRIN2-AS1 INTS14 SAFB2 HTN1 KIF1C ECHDC2 HNRNPA3 BNIP2 SPIN1 KLF12 MGMT SCN7A TSSK1B EXO5 LSM14A NUP133 LGALS14 DNMT3L TFAP4 COG2 MLLT10 ZKSCAN5
ST8SIA3 STAT2 TIA1 PPP2R2D FASLG ADAM20 RNF38 HMGB2 TSBP1 LRRC20 PCNT RAB5B MBL1P RUNDC3A TMEM47 MYCN ACKR5 UBE2B KYNU RITA1 SREK1 CREM URB2 RAD51B IL23A
KIFC3 VPS52 ANKS1B TBX4 FRS3 CCDC121 GNPDA1 VPS8 ANKRD13C-DT SIRT5 EFCAB6 COL13A1 TCTN1 MXRA8 KCNJ6 BMP8A PPP4R4 DRD2 UNC13A PLOD3 H4C11 SLC52A2 SLC22A17 EPHA3 APOBEC3F
TIPARP IQCH RRP15 BCCIP IFNA2 SIX5 DNAJB14 TUBGCP4 TBX19 MICA NR2C1 TMEM214 CCN6 LBH AMT SPRED2 RBMS2 IGKV1D-8 CTNNBL1 SCAMP3 HUS1 PLAGL2 AIMP2 HMGN5 CACNA1G
